Organism: Homo sapiens
Source: CM4AI KOLF21J CRISPRi Gene Perturbation Atlas, Harmonizome

Up-regulated genes (242):
ACOT1 ACOT12 ALKAL1 ALOXE3 ALPG AMMECR1 ANKK1 APELA AQP6 ARHGEF15 ATG2B ATP10A ATP5F1B B3GALT9 BCL2L15 BIN2 BTLA C17orf113 C1orf162 C1orf232 C1orf87 C8orf48 C9orf152 CA1 CAPS
CCDC175 CCDC24 CDS2 CEBPE CEP192 CFAP144 CHD2 CIMIP5 CIZ1 CLDN16 CLDND2 CLNK CMTR1 CNOT9 CNTNAP3 COL9A1 COL9A2 COPZ2 CPA4 CPHXL CRACDL CST1 CST4 CST7 CXCR4
DEDD DERA DHX57 DLK1 DMAC1 DNAJB13 DRD3 DSG3 ECH1 EIF4ENIF1 ELL3 ENPP5 EPPIN ERGIC2 ERN1 FAM177B FAM209B FAM81B FAU FOXG1 GGT5 GJA5 GLIS3 GNPTG GP2
GPR62 GRK7 H2AC4 H2BK1 HAPLN1 HES2 HMGCS1 HSPA5 IFNK IGSF22 IL27 INHA INPP5F IRX5 IST1 ITGB2 ITPRID1 KCTD4 KLK10 LCNL1 LEF1 LEP LGALS8 LGI1 LMOD3
LPAR5 MAGEA2B MAGED4B MAPK15 MDGA1 MED25 MKRN2 MMD2 MROH5 MS4A12 MSMP MTHFSD MUC1 MYH13 MYL7 MYOCOS NAT14 NCKAP1 NEDD4 NFATC2IP NFE2 NOMO2 NOX3 NPFF NRBP2
NRSN1 NUDT4B NXPH3 NYX OOSP3 OPLAH OR10A3 OR10A6 OR10G3 OR14A2 OR2L2 OSTN P2RX6 PABPC1L2A PARP11 PARP3 PAX7 PCDH9 PCDHA13 PCDHB6 PCDHGB3 PCDHGB5 PDE7B PGAM4 PHKA2
PIK3R6 PLCH2 PMP2 PNMA1 POLR1G POM121L2 PON1 PPAT PPOX PROKR1 PSKH2 PTH PTH1R PTPN14 PVRIG PYHIN1 RANBP9 RCSD1 RLBP1 RLN3 RNASE6 RPA4 RPL3L RTP3 SAMD11
SBK3 SEPTIN12 SERPINB8 SERPINE3 SIGLECL1 SLC22A24 SLC22A6 SLC25A45 SLC38A8 SLC4A3 SLC7A4 SLC9A6 SLC9C1 SMIM31 SMIM41 SMIM45 SMTNL2 SOX18 SOX30 SPATA46 SPMIP10 SPMIP11 SPRED1 SPRR2F SSTR1
SSTR5 STAG3 STUB1 STX11 TAS2R10 TCF23 TCN1 TECR TEX101 TEX29 THNSL2 TMEM154 TMEM233 TMIGD3 TNFRSF19 TNFSF4 TP63 TRERF1 TRIM7 TRMT44 TUBA4B TUBB1 TYR UCN2 UNCX
UTS2R UXT VAMP5 WDR64 WT1 XPNPEP2 ZBED8 ZCCHC12 ZCCHC18 ZFP64 ZMYND10 ZNF257 ZNF506 ZNF578 ZNF697 ZNF835 ZNF99

Silenced gene: NAALADL1
